# BRD-K46056750_AZD-7762_MCF10A_3_h_3.33_um

Organism: Homo sapiens
Source: Harmonizome dataset LINCS L1000 CMAP Signatures of Differentially Expressed Genes for Small Molecules
Set type: small molecule perturbation
Association: gene-small molecule associations by differential expression of gene following small molecule perturbation
Measurement: gene expression by L1000 assay

Increased expression (59):
TMT1A, ADIRF, GFPT2, KIF14, CLEC11A, TMEM176B, 1060P11.3, RUFY3, CLU, BASP1, CXCL12, CDH2, TSPAN12, ABCC4, EMX2, NFIL3, DDAH2, CEBPA, CBR3, KLF4, DCLK1, LXN, ABHD4, ZEB2, DEFB1,
NEFL, PAPSS2, HSPB8, C1R, PRUNE2, PLCB1, TSC22D3, RGS1, DOK5, TMEM47, RARRES1, GATM, HOXA5, SERPINA1, TOB1, STAR, TCF4, PLAGL1, C1S, ADD3, TNNT1, MYB, ADGRG2, HMMR, CXCL14,
TNFSF10, PDE1A, FGL2, RGS2, SAMSN1, PTPRD, GGH, VCAN, SDC2

Decreased expression (58):
- ADRB2 (adrenoceptor beta 2)
- ALCAM (activated leukocyte cell adhesion molecule)
- AMIGO2 (adhesion molecule with Ig like domain 2)
- ANO1 (anoctamin 1)
- ARL4C (ARF like GTPase 4C)
- CCDC86 (coiled-coil domain containing 86)
- CCN1 (cellular communication network factor 1)
- CCN2 (cellular communication network factor 2)
- CCND1 (cyclin D1)
- CDCA4 (cell division cycle associated 4)
- CDK6 (cyclin dependent kinase 6)
- COPA (coat protein complex I subunit alpha)
- DDX21 (DExD-box helicase 21)
- DST (dystonin)
- EPAS1 (endothelial PAS domain protein 1)
- EZR (ezrin)
- F3 (coagulation factor III, tissue factor)
- FN1 (fibronectin 1)
- FOSL1 (FOS like 1, AP-1 transcription factor subunit)
- FST (follistatin)
- GABRP (gamma-aminobutyric acid type A receptor subunit pi)
- GOLGA8A (golgin A8 family member A)
- GOLGA8B (golgin A8 family member B)
- HMGA2 (high mobility group AT-hook 2)
- IGF2BP3 (insulin like growth factor 2 mRNA binding protein 3)
- IL1B (interleukin 1 beta)
- IRS1 (insulin receptor substrate 1)
- ITGA6 (integrin subunit alpha 6)
- KRT14 (keratin 14)
- LITAF (lipopolysaccharide induced TNF factor)
- MMD (monocyte to macrophage differentiation associated)
- NBPF10 (NBPF member 10)
- NEDD9 (neural precursor cell expressed, developmentally down-regulated 9)
- NELL2 (neural EGFL like 2)
- NRIP1 (nuclear receptor interacting protein 1)
- NXN (nucleoredoxin)
- PERP (p53 apoptosis effector related to PMP22)
- PHLDA1 (pleckstrin homology like domain family A member 1)
- PRRC2C (proline rich coiled-coil 2C)
- PTHLH (parathyroid hormone like hormone)
- SERPINB2 (serpin family B member 2)
- SERPINE1 (serpin family E member 1)
- SIRT3 (sirtuin 3)
- SLC6A8 (solute carrier family 6 member 8)
- SLC7A11 (solute carrier family 7 member 11)
- SMAD3 (SMAD family member 3)
- SON (SON DNA and RNA binding protein)
- TACSTD2 (tumor associated calcium signal transducer 2)
- TFAP2C (transcription factor AP-2 gamma)
- TGFB1 (transforming growth factor beta 1)
- TGFBR2 (transforming growth factor beta receptor 2)
- TPD52 (tumor protein D52)
- TPR (translocated promoter region, nuclear basket protein)
- TTC3 (tetratricopeptide repeat domain 3)
- UCP2 (uncoupling protein 2)
- XIST (X inactive specific transcript)
- YTHDF1 (YTH N6-methyladenosine RNA binding protein F1)
- ZFP36L2 (ZFP36 like 2 zinc finger CCCH-type)
